Organism: Homo sapiens
Source: Enrichr library HDSigDB Human 2021
Set type: gene signatures collected for Huntington's disease research
Resource: https://www.hdinhd.org/

Genes (137):
- ABCA1 (ATP binding cassette subfamily A member 1)
- AEBP1 (AE binding protein 1)
- ANKRD13A (ankyrin repeat domain 13A)
- ANKRD44 (ankyrin repeat domain 44)
- APOBEC1 (apolipoprotein B mRNA editing enzyme catalytic subunit 1)
- APOD (apolipoprotein D)
- APOE (apolipoprotein E)
- ARPC1B (actin related protein 2/3 complex subunit 1B)
- C1QA (complement C1q A chain)
- C1QB (complement C1q B chain)
- C1QC (complement C1q C chain)
- C3 (complement C3)
- C3AR1 (complement C3a receptor 1)
- C4A (complement C4A (Chido/Rodgers blood group))
- C4B (complement C4B (Chido/Rodgers blood group))
- C4B_2 (complement component 4B (Chido/Rodgers blood group), copy 2)
- CAPG (capping actin protein, gelsolin like)
- CASP3 (caspase 3)
- CCL15 (C-C motif chemokine ligand 15)
- CCL18 (C-C motif chemokine ligand 18)
- CCL23 (C-C motif chemokine ligand 23)
- CCL3 (C-C motif chemokine ligand 3)
- CCL3L1 (C-C motif chemokine ligand 3 like 1)
- CCL3L3 (C-C motif chemokine ligand 3 like 3)
- CD109 (CD109 molecule)
- CD14 (CD14 molecule)
- CD180 (CD180 molecule)
- CD22 (CD22 molecule)
- CD37 (CD37 molecule)
- CD48 (CD48 molecule)
- CD52 (CD52 molecule)
- CD68 (CD68 molecule)
- CD74 (CD74 molecule)
- CD82 (CD82 molecule)
- CD84 (CD84 molecule)
- CD86 (CD86 molecule)
- CD9 (CD9 molecule)
- CDKN1C (cyclin dependent kinase inhibitor 1C)
- CIRBP (cold inducible RNA binding protein)
- CLEC7A (C-type lectin domain containing 7A)
- CREB5 (cAMP responsive element binding protein 5)
- CSF1R (colony stimulating factor 1 receptor)
- CSF2RB (colony stimulating factor 2 receptor subunit beta)
- CSF3R (colony stimulating factor 3 receptor)
- CST7 (cystatin F)
- CTSC (cathepsin C)
- CTSD (cathepsin D)
- CTSH (cathepsin H)
- CTSS (cathepsin S)
- CTSZ (cathepsin Z)
- CX3CR1 (C-X3-C motif chemokine receptor 1)
- CXCL16 (C-X-C motif chemokine ligand 16)
- CYBB (cytochrome b-245 beta chain)
- CYTH4 (cytohesin 4)
- DOCK2 (dedicator of cytokinesis 2)
- FCER1G (Fc epsilon receptor Ig)
- FCGR2A (Fc gamma receptor IIa)
- FCGR2B (Fc gamma receptor IIb)
- FCGR2C (Fc gamma receptor IIc (gene/pseudogene))
- FCRL2 (Fc receptor like 2)
- FLNC (filamin C)
- FYB1 (FYN binding protein 1)
- GFAP (glial fibrillary acidic protein)
- GPNMB (glycoprotein nmb)
- GRN (granulin precursor)
- HEXB (hexosaminidase subunit beta)
- HLA-DQB1 (major histocompatibility complex, class II, DQ beta 1)
- HLA-DQB2 (major histocompatibility complex, class II, DQ beta 2)
- HRK (harakiri, BCL2 interacting protein)
- IGSF10 (immunoglobulin superfamily member 10)
- INPP5D (inositol polyphosphate-5-phosphatase D)
- IRF8 (interferon regulatory factor 8)
- ITGAM (integrin subunit alpha M)
- ITGAX (integrin subunit alpha X)
- ITGB2 (integrin subunit beta 2)
- JUN (Jun proto-oncogene, AP-1 transcription factor subunit)
- LAG3 (lymphocyte activating 3)
- LAPTM5 (lysosomal protein transmembrane 5)
- LCN2 (lipocalin 2)
- LENEP (lens epithelial protein)
- LGALS3 (galectin 3)
- LGALS3BP (galectin 3 binding protein)
- LHFPL2 (LHFPL tetraspan subfamily member 2)
- LPL (lipoprotein lipase)
- LY86 (lymphocyte antigen 86)
- LY9 (lymphocyte antigen 9)
- LYZ (lysozyme)
- MAN2B1 (mannosidase alpha class 2B member 1)
- MITF (melanocyte inducing transcription factor)
- MMP12 (matrix metallopeptidase 12)
- MNDA (myeloid cell nuclear differentiation antigen)
- MPEG1 (macrophage expressed 1)
- MT1X (metallothionein 1X)
- MT2A (metallothionein 2A)
- MYO1F (myosin IF)
- NCF2 (neutrophil cytosolic factor 2)
- NCKAP1L (NCK associated protein 1 like)
- NEK6 (NIMA related kinase 6)
- NGFR (nerve growth factor receptor)
- NNT (nicotinamide nucleotide transhydrogenase)
- NPHP1 (nephrocystin 1)
- OLFML3 (olfactomedin like 3)
- OSMR (oncostatin M receptor)
- P2RY6 (pyrimidinergic receptor P2Y6)
- PDPN (podoplanin)
- PIK3CD (phosphatidylinositol-4,5-bisphosphate 3-kinase catalytic subunit delta)
- PLAU (plasminogen activator, urokinase)
- PLD4 (phospholipase D family member 4)
- PLEK (pleckstrin)
- POLR2A (RNA polymerase II subunit A)
- POSTN (periostin)
- PTPN6 (protein tyrosine phosphatase non-receptor type 6)
- PTPRC (protein tyrosine phosphatase receptor type C)
- PYHIN1 (pyrin and HIN domain family member 1)
- RASAL3 (RAS protein activator like 3)
- S1PR3 (sphingosine-1-phosphate receptor 3)
- SERPINA3 (serpin family A member 3)
- SH2D3C (SH2 domain containing 3C)
- SLC11A1 (solute carrier family 11 member 1)
- SLC43A3 (solute carrier family 43 member 3)
- SLC44A5 (solute carrier family 44 member 5)
- SOX4 (SRY-box transcription factor 4)
- SPATA13 (spermatogenesis associated 13)
- SPATA31F1 (SPATA31 subfamily F member 1)
- SPATA31F2P (SPATA31 subfamily F member 2, pseudogene)
- SPI1 (Spi-1 proto-oncogene)
- SYNGR2 (synaptogyrin 2)
- TAPBP (TAP binding protein)
- TENT5C (terminal nucleotidyltransferase 5C)
- TGFBR1 (transforming growth factor beta receptor 1)
- TLR7 (toll like receptor 7)
- TREM2 (triggering receptor expressed on myeloid cells 2)
- TYROBP (transmembrane immune signaling adaptor TYROBP)
- UNC93B1 (unc-93B1 regulator of TLR signaling)
- XKR4 (XK related 4)
- ZKSCAN2 (zinc finger with KRAB and SCAN domains 2)
- ZNF512B (zinc finger protein 512B)

Set: Genes Up-Regulated In Cerebellum Of 29 Week Old fxSCA7 92Q Mice Vs WT GSE139090
Study: GSE139090
